Gene list: OBSCN
Species: Homo sapiens
Database: Harmonizome dataset LINCS L1000 CMAP CRISPR Knockout Consensus Signatures
Description: obscurin, cytoskeletal calmodulin and titin-interacting RhoGEF. The obscurin gene spans more than 150 kb, contains over 80 exons and encodes a protein of approximately 720 kDa. The encoded protein contains 68 Ig domains, 2 fibronectin domains, 1 calcium/calmodulin-binding domain, 1 RhoGEF domain with an associated PH domain, and 2 serine-threonine kinase domains. This protein belongs to the family of giant sacromeric signaling proteins that includes titin and nebulin, and may have a role in the organization of myofibrils during assembly and may mediate interactions between the sarcoplasmic reticulum and myofibrils. Alternatively spliced transcript variants encoding different isoforms have been identified. [provided by RefSeq, Jul 2008] (NCBI Entrez Gene Database, 84033)
Link: https://ncbi.nlm.nih.gov/gene/84033
Set type: gene perturbation
Association: gene-gene associations by differential expression of gene A following perturbation of gene B
Measurement: gene expression by L1000 assay

Increased expression (250):
UGT2B28, GNAS, DNAJA3, LYZ, YTHDF1, SRSF1, CA2, CPVL, CDCA4, TSPAN13, PDLIM3, CFI, TNC, RNF130, MAP7, IFITM3, PROM1, CXCL9, SLC2A10, GRB14, SERPINE2, STK10, ANXA6, FBP1, IQGAP2,
C7, SH3BGRL, GPR37, EIF5A, GAS1, IFITM2, STOM, VDAC1, C9, SLC37A4, EPAS1, ZW10, RAB40B, IFRD2, SLC1A1, TFDP1, LMO2, CPS1, GANAB, PCNA, SLC25A15, NELFCD, RAD23B, REEP1, ELK3,
CP, PRPF4, IFITM1, BCHE, CPE, FHL1, CST3, GATM, ZNF91, HOPX, CXCL12, MEIS1, MMP9, FGFR3, CRIP2, B3GNT1, PCYOX1L, TIMP1, PBX1, CTSK, PSIP1, C1orf115, F2R, KYNU, GSTM3,
PSD3, MANSC1, PCLAF, ASRGL1, MTHFD1, SYCP2, AK4, KIF20A, SPARC, SHMT1, HSD11B1, H2AZ2, RDX, BLNK, TMT1A, SORL1, FAM120A, UNG, HLTF, CADPS2, PCCA, SLC27A2, ADH1C, DAPK1, GMDS,
AKR1D1, DHFR, IDH2, ALDH8A1, NRGN, SERHL2, PRKCB, ADAM28, WNT5A, GRIA2, MCM2, CTPS1, TMEM47, GAMT, HS2ST1, GOLGA8A, DCXR, CYP2C8, FTO, P4HB, DIAPH1, TPBG, DMD, MYBL1, HAMP,
TMSB15A, ALAD, ADGRA3, POGLUT2, FABP7, ALDH1A3, PLEK, ETNPPL, PDGFC, PAFAH1B1, NDRG2, CDS1, PAX6, TFPI, C1RL, SELENOP, ELP1, ASF1B, CD164, PDZK1, NUSAP1, HMGN1, TYMS, FBXO21, ZNF512B,
GRAMD1C, SET, CXCL14, DNAJC15, CBR3, DHTKD1, SERPINA7, DCPS, PER3, APOF, PLBD1, ABHD17A, IMPA2, FKTN, CD302, DCPH1, TDP1, H2AX, EIF4B, PIK3R1, RNASEH2A, LMNB1, FAM234B, GUSB, ADCY3,
RNASET2, H1-10, CRP, PIN1, GINS1, UBE2C, EXPH5, GPSM2, PGCKA1, CCL19, NCALD, AMIGO2, VNN1, SLC3A1, PARP16, FUS, GGH, ZFP36L1, NPR3, RPS6KA5, NCAPG2, NOTCH2NLA, HNRNPD, SRSF7, ESR1,
FUCA1, AUTS2, NHS, CMTM6, SNX5, UQCRC1, CD200, SLC2A4RG, SUB1, UGT2B15, TOP1, SCGB2A2, PRF1, CLINT1, TDO2, RIDA, MACROH2A1, LECT2, CYP4F3, SCAMP1, ST6GAL1, FERMT2, CLU, APOA1, CSAD,
C1QTNF3, GUSBP3, AFM, SLC46A3, HNRNPK, NR2F2, AKAP7, GBA3, RER1, THYN1, APMAP, PIP4K2A, HELLS, AQP1, TOM1L1, GRHPR, PRC1, ALDOC, PPM1H, PRMT2, FOXC1, MAOB, CEACAM6, NUP210, ATF5

Decreased expression (249):
CXCL8, HSPA1A, CYP4B1, RGCC, ISG20, LY96, ASS1, CHAC1, ATF3, MALL, PEG10, CYP1B1, ARG2, PPP1R15A, NVL, DYRK3, CDKN1A, GADD45A, UCHL1, CCL20, GPRC5A, VEGFA, UPP1, GNG11, HMOX1,
ASNS, FABP4, BMP2, LIMCH1, CHGB, CALCA, PMAIP1, CFD, STX4, TACC2, PYCARD, KLK10, PCOLCE2, KLK11, IGFBP6, CAVIN3, AIM2, EGR1, JMJD6, SERTAD2, CNOT4, SELE, PIR, DDIT3, LBH,
ACOT9, TPPP3, NEFH, RNF19B, COL11A1, PITX3, MDK, E2F2, FIS1, P4HA2, CD55, TNFRSF21, NELL2, MMP10, SST, MMP3, FOSL2, HSPA2, TM4SF1, PAEP, CEACAM7, MAGEA3, NDRG1, HSPA6, TIPARP,
LCK, ADIRF, RTCA, SH3TC1, DEPP1, NRG1, ASCL1, SNAI2, DNAJB1, MVP, SLC7A11, PLA1A, JAG1, LGALS8, DKK1, HBEGF, SPINK1, BHLHE41, PTEN, NOTCH3, MSMB, IFIT3, GAB2, KRT14, IL1R2,
MIR22HG, GRK5, GULP1, H1-2, GCNT3, AEBP1, ARL4A, GNA11, MID1IP1, EPB41L3, MID1, FTH1, FOXO1, UBE2L6, EXT1, ATF4, PBX3, CEACAM1, IL6, FCGBP, PDZK1IP1, TXNDC9, CXCL13, COX7A1, CHST2,
NAMPT, DUSP5, BTG3, SSX1, MOSPD1, KRT13, VWF, KDM6A, TFPI2, IFRD1, LXN, PRAME, SLC7A8, ZBED2, SNCG, LIF, CHIC2, CXCL5, COL16A1, CRYAB, NKX2-1, LPAR6, CST6, CEMIP, RRAGC,
TES, MBOAT7, EIF1AY, AHNAK2, ZFP36, TP53I3, ELMO1, MAFF, IL33R, SPON2, INHBB, FXR1, IGLL1, POU2AF1, CHI3L2, GOLT1B, HOXD1, IFI27, RBM34, MXRA5, AKR1B10, PELO, PDLIM1, MAP1A, CLTB,
PDLIM4, H2AC6, ALDH3B1, CLCA4, PDCD10, AK1, SLC38A6, GPX2, LAMB3, APOBEC3B, IL7R, SEMA3B, CA4, JUNB, SLC2A1, HSPH1, EXT2, BCAT2, CLGN, BAG2, TIMM9, AFF1, MME, TFDP2, MAST4,
ANK2, HSPA12A, GSPT2, CRABP1, ADM, TCEAL9, SHC1, INHBA, PFDN4, TG, MYC, H2BC12, MKLN1, NR4A1, HSPB8, LAMP3, ETS1, RGS3, RAPGEF3, POLR1D, SMIM7, HDAC9, PODXL, IL1B, PKN1,
FBLN1, NFIL3, BIK, IL11, MICAL2, BUD31, GPR137B, IFIT1, BPGM, HK2, CMAHP, GARS1, DNAJB2, TSPO, TPSAB1, THBD, FABP6, SLIT1, TMEM140, ANKRD1, PLEKHM1, GAS6, MCTP1, MAL
